AIRE_KO_GDS2274_245_mouse_Medullary thymic epithelial cells (with low CD80 expression)
Mus musculus (genes given as human orthologs), Harmonizome dataset GEO Signatures of Differentially Expressed Genes for Gene Perturbations

Study: GDS2274
Link: http://www.ncbi.nlm.nih.gov/geo/query/acc.cgi?acc=GDS2274
Set type: gene perturbation
Association: gene-gene associations by differential expression of gene A following perturbation of gene B
Measurement: gene expression by microarray

Increased expression (259):
JMJD8, TUBB6, ITGAV, RPL13, SERTAD1, CYP8B1, H2BC18, INHBB, DMRT1, TUBA8, UPP1, PFDN1, CSNK1E, SLC39A9, DPCD, ARF6, SLC6A12, TNFRSF1B, KRT4, DMP1, GAB2, HDGF, ADRA2B, DDX3Y, TSFM,
SGCG, HSD17B11, FCGR2A, SRM, CACNA1G, DOC2B, ARG1, LGALS3, PRKN, FASTKD4, EFNB2, PUM2, ERCC2, FCER1A, TMEM62, SEBOX, TMOD3, CMBL, NEUROG3, PBX1, GSTO1, INSRR, CDK5, MYOZ1, TWIST1,
RUNX1T1, PLD1, SOX2, RPP25L, PSCA, FXYD7, PPP3CB, COL4A3, MYF5, NPAS1, ZFPM1, CSHL1, TK2, UQCR10, MCFD2, AGPAT5, KRTCAP2, MMP10, TAPBP, MPP7, KCNE5, HBE1, RTN2, MAL, CES1,
SLC35A4, HAS3, SLC3A1, VCL, MTRF1L, MAN1A2, CHRND, BCAP31, ZFP36L2, SKA2, LAMA3, LTF, CDK2, FGFR1, ZNF354A, KLF1, KRT6B, PHKG2, DARS1, PAM16, LMX1B, ZIC3, PHF7, SDF4, GABPA,
PKD1, TNF, AFF4, MXD1, RYR1, PKHD1, ELAVL4, SPTBN2, MIGA2, CYBA, AP2A1, EFNB1, ASGR1, CELSR2, CCDC12, MAFF, SMARCD1, SOX17, BCAT2, GP9, REL, PIGR, PRAP1, LAMTOR1, KRT16,
CR2, DAB1, BPHL, SLC12A1, ITGB3, LPCAT3, CAV1, RSPO1, SPR, GNE, SERPINB2, SERPINA12, LYZ, UROS, GMCL1, ADI1, SCEL, F5, PRKCA, CCR9, CNOT7, MPDU1, DMAP1, ICMT, ANXA11,
B4GALNT2, ACTR1B, HMGB4, KIFC2, NTRK3, ENPP2, CDH3, ZP3, FGF14, ZNF292, ST6GALNAC3, MYOM1, LANCL2, ACTA1, GRIK1, JADE1, SLC39A3, PYGM, ATG4B, GNB5, PGLYRP1, PAH, MELTF, FGF17, TFPI,
AREG, ADRA1B, HSD17B2, NRG3, LPIN2, PRRX1, MAGEA11, SAP30, FABP7, MAN2C1, FCGBP, TYK2, APOC4, SRPK3, STK38, CLDN4, NCR1, EIF3J, GSTP1, CCNB1IP1, TSC2, HNRNPU, HAS1, RARA, PLAUR,
NCAN, FADS1, FOXG1, PLIN4, PGM1, CD4, LALBA, PTPN1, RPS23, SELENBP1, GBP3, ASB6, SEMA3F, IDH3G, CSF2, MAP7, NUPR1, ALOX12, ALDH18A1, TNFAIP2, FARSB, STXBP2, CIPC, SETD1A, UBR3,
MFSD1, OCLN, LOXL1, USO1, ADAMTS1, CP, PLAT, WFDC2, GPAT4, NSG2, FAM171A1, MOB2, ATXN7L3B, MYH1, ELOVL3, SEC14L2, HADH, NEDD9, POPDC3, RARRES2, CCR6, EPHA2, TSHB, MSLN, PTPN9,
SYP, IQGAP2, ORC1, PDX1, CDX4, LACTB2, HES1, IMPDH1, STAM2

Decreased expression (222):
SMAGP, IFT172, NUP85, RNPEP, TNC, NDUFA11, ADAM17, LOC102723475, FAH, TMEM45A, VPS26A, GOLM1, ETAA1, NHSL2, CHMP7, ACKR2, PTPRF, TAL1, TFAM, CTSD, GNG11, ARHGAP1, ENTPD1, TLCD4, FDX1,
TTC14, CCN3, ST6GALNAC5, HCFC1R1, CAMK2D, CRX, ANXA5, GBP7, NOG, INTS6, CCT3, SIX5, UBAP2, ZNF878, CUX2, EIF3L, DPP3, CARHSP1, CORO1A, RAD51, ZNFX1, INHBE, AFG2A, AGT, RAB5B,
LOC81691, RAD9A, DNAI4, VPS25, ADAM19, C5, CLCN2, MOCOS, ANKIB1, NAP1L2, FZD6, SHOC2, PIGY, IL12RB1, NAT2, MMP24, ENTPD5, EPYC, APOA4, RAB10, ZNF146, MATN4, BDNF, LAPTM5, COX6A1,
HOXA1, REPS1, ABL1, KPNB1, PTH1R, CDH1, ASCL1, AKR1B1, LIMD1, RABEP1, LOC728392, FGB, SALL4, HLA-DRA, AGXT, CD160, PTPRA, ATP6V1A, TRAPPC2L, BABAM1, RTCB, TAC3, VAV1, ODF2L, TLR6,
ETHE1, MMP3, TFF2, ODF2, CHD4, CEP250, FGGY, AADAC, PRR15, RPS6KC1, ZYX, SACM1L, ICAM2, LOC102288414, MPO, SEC13, DLX5, LHX1, SMARCAD1, CYB5A, MYT1, RHAG, A2M, PIKFYVE, DCTN3,
APLN, RHOD, HHEX, LLGL2, COL11A1, IL1RAP, PIN1, DDA1, FBXL5, FOXA3, SLC6A2, DPYSL2, PTP4A3, GALR1, CD46, PARP8, WDR46, TSPAN8, CPT2, CDC73, MRPL20, METAP1, INPP5K, F2, PHOX2B,
FAM91A1, TPMT, FYRD1, ADH7, MYO9A, NTF3, NSD1, TFF3, KLKB1, SPTA1, EFNA5, CANX, OGN, NPTX2, XAB2, CXCL13, OAZ2, ST3GAL3, ELK3, DPPA2, MZT2A, HPGD, ENY2, AMACR, UPK2,
UBQLN1, HOXC6, DDX54, TNFRSF19, PSMB7, MYBL1, SIX3, HDDC2, DEGS2, IGFBP7, EXO1, TRAM1, RNPS1, ADRB1, TRIP12, DMRTB1, MRC2, SCAMP2, IFIT2, IAPP, ABCF3, PRKAR1A, COX7A2, PTPRN2, CDKN2C,
PTCH2, TLX2, IRS1, HSP90AA1, TCIRG1, GABRB1, CAPZA3, HK1, HESX1, DIAPH3, XRN1, HOXB13, SERPINC1, AIP, RANGRF, TRPV2, LSG1, PHETA1, SLC6A4, RGS4, HELLS, SLC12A3
